Organism: Homo sapiens
Source: Harmonizome dataset LINCS L1000 CMAP CRISPR Knockout Consensus Signatures
Set type: gene perturbation
Association: gene-gene associations by differential expression of gene A following perturbation of gene B
Measurement: gene expression by L1000 assay

Increased expression (250):
BEX1, XPO7, RGS5, OLFM1, RRS1, TENT5A, SPRED2, FHL1, CAV1, CADM1, FABP7, PLA2G2A, EEF1A2, TAF9B, COQ8A, GAP43, EDNRB, APOLD1, BCAT1, MATN2, SRSF1, PCSK1, ID4, ATP1A2, SPARCL1,
ACTB, FGF13, DMAC2L, SCD, ADAT1, TYRP1, NES, ENPP2, PLS3, TUBB2B, CAV2, OXA1L, MEN1, PBK, KIF23, AKAP8, TGFBR2, CD93, EXOC5, SNX7, PRDX2, SEMA6A, SHCBP1, PLP1, ITM2A,
DMD, AQP1, S100B, HACD3, SPRY2, TOX, PTGER4, CXCL14, TRIM9, HSPB8, PFDN4, SAMD4A, NRN1, ABCB1, B3GALNT1, RBBP4, TIGAR, PIGC, SPC25, GTF2H2B, L1TD1, ACKR1, NOTCH2NLA, SLC39A6, DDX21,
NPM1, COX7B, ADGRF5, TSPAN7, ADGRG2, HMBOX1, MRPS28, EDIL3, FABP4, THBD, B4GALT6, LAPTM4B, PPP2R2B, TRAM1, EMP2, TCTA, SGCG, EML4, CPE, ATAD2, KLHL7, DCTN4, ASAP1, JAM2, CACNA1A,
LCP1, PDGFD, PLN, CXCL12, RBMS1, CDH2, DYNLL1, CX3CR1, EPB41L3, SLC75A1, SORBS1, PCMTD2, PDZD2, PTHLH, LMO2, SELENOP, ADAMTS1, CDH5, FZD3, APEX1, FBXO5, AGPAT5, RNFT1, MCAM, KBTBD11,
ACE2, PLLP, KIF18A, ENSA, RTN2, LYRM2, TPM3, LPCAT1, CSE1L, C8orf33, CLIC5, FCGBP, GUSBP3, DCHS1, SELE, MAB21L2, ANOS1, TMEM230, GAB2, TUBB2A, ITIH5, ME2, ADGRL2, ABCG2, SGPP1,
RAD51AP1, SUMO3, PRNP, EDN3, GNA13, SYNGR3, VANGL1, TAC1, CALCA, RET, FAR2, KIF14, P2RY14, SPARC, COMMD10, VWF, GPC3, SCAMP1, CHEK1, PRIM2, VCL, RNF125, NAP1L2, SKA1, OGT,
MARCHF7, CDCA3, TARBP1, HOPX, COPS7A, TGFBR3, SEPTIN10, TIMP4, CYC1, GOLGA8A, ZNF207, IARS2, FRY, TNNC1, TAGLN2, TFDP1, MYO1B, GRIA2, CAMTA1, RPL10, GATA6, RAB11FIP1, YIPF5, ARHGAP29, PHLDA1,
MGP, TSPAN13, PTH2R, NXPE3, CXADR, NLGN4X, MMP3, SACS, AP1S2, ITGA6, REG3A, MSN, NOLC1, GPA33, MEOX1, PHIP, FZD5, E2F8, ACTG2, CEP15, SPRY1, NUDT21, MRPS33, ARHGAP32, MARCKS,
COL9A3, CLCA1, GGH, EGR2, WIF1, TACC1, S100A10, DIS3, RASA4, SNX10, IRX5, ANXA2, RNF128, PTPRB, WWTR1, SYNM, PMP2, LHFPL6, OGN, MYOZ2, NEFH, MTUS1, PSAT1, NOVA1, PTK2

Decreased expression (249):
LTF, CA12, LCN2, CD9, SSBP2, CYP1B1, WDR7, MLPH, GABRP, MICAL2, MMP9, AEBP1, BLNK, POU2AF1, CDC20, INHBA, KRT15, H1-2, ZFP36L1, SAT1, CD52, NBL1, TCL1A, S100A9, NUPR1,
NT5E, MMP7, VPREB3, IGFBP2, OSBPL8, S100A8, TMEM158, CRYM, FTH1, PRG2, PPP3CA, IL1RN, KRT5, MMP11, LRRC15, S100A2, NKX3-1, HS2ST1, LEF1, ELF3, DSP, CHST15, MZB1, MSMB, HOXB2,
PLBD1, NFATC3, MT1G, CD19, PLAAT4, SORBS2, PAX5, IFI30, CYFIP2, CD40, IPO13, TYMP, SCPEP1, SLC44A4, HLA-DQA1, CYBB, IKZF1, CCNA1, GREM1, SERPINB5, IL7R, KRT23, TPSAB1, ADM, LOXL1,
SLC25A14, SERPINE2, TMC5, CAMP, BLVRB, DLK1, CD79A, COL10A1, COL6A3, ENC1, H1-0, HTRA1, PRKACB, SLC1A1, EYA2, TNIP1, WASHC4, ATP2A3, RRAGD, ISG20, APOL1, TOB1, VTCN1, TCN1, ACTN1,
PLA2G7, KYNU, KRT19, CTSB, CTSD, ARPC4, AMIGO2, CRISP3, GADD45A, SLC39A8, PDGFRA, MT1X, UPK1B, CLTB, S100A12, PIK3CA, IGFBP1, BGN, SERPINA1, KRT16, FOXJ1, CYP27B1, IGLL1, PPP1R3C, F5,
GSDME, SIDT2, GNPTAB, MAP3K5, GALNT1, SOX9, BTG1, VNN1, AQP9, CD79B, RRAGA, TSPAN1, MT1H, C5AR1, AKAP9, TM4SF4, WNT5B, UBE2L6, ARL8B, KRT17, BANK1, MS4A1, SIGLEC15, SRC, CD74,
CLDN3, TUBA1A, PSCA, GNB2, FST, DCN, COL16A1, PLXNB2, COL7A1, CCN2, TM7SF2, STK38, COMP, TMEM45A, FBLN1, AKR7A3, SLC3A2, SCGB1D2, CXCL9, FAM171A1, GCHFR, ALOX5, MBD2, BCL7A, CUEDC1,
BTG2, SH3BGRL, MCUB, GPRC5A, TUBA4A, DCXR, RTN3, BCR, ALDH2, SLPI, IFI6, CAPN1, SEPTIN11, DNAJA3, SIRT3, MUC5AC, IQSEC1, BPI, SIK1, KRT6B, MT1F, EIF5A, NID2, CFB, MYO6,
HBD, RANGAP1, GBE1, HLA-DMB, CLGN, TSPO, F12, CCL5, TGM2, SQSTM1, MAGED1, CYP4F3, MAPKBP1, HMOX1, TSPYL5, IRAG2, NRGN, ATP6V0D1, TGFA, THBS2, PTK2B, NADK, SPTBN2, DNAAF1, TWF2,
CLMN, PSD3, IDO1, STXBP2, MT1HL1, VCAN, EYA1, SRPK2, SERPINA3, NVL, PLCG2, SLC15A3, TPD52L1, LYPD3, DEFA4, FGB, CLDN4, H2BC12, HDHD3, PRAME, PDGFC, CD82, FBP1, ITGA5

Gene list: NKX2-6
NK2 homeobox 6 (NCBI Entrez Gene Database, 137814)
Link: https://ncbi.nlm.nih.gov/gene/137814
